# Unique Identify Subtypes Aki GSE81741 1

Organism: Mus musculus
Source: Enrichr library RNAseq Automatic GEO Signatures Mouse
Set type: genes differentially expressed between conditions of a GEO RNA-seq study

Up-regulated or higher (250):
Pag1, Apba1, BB014433, Ripor1, Endou, Ccrl2, Piezo2, Kirrel2, Uaca, Cnr2, Cyyr1, Serpini1, Dock11, Chst1, Ttc29, Ednra, AC109138.1, Tmem44, Ncf2, Ntng2, Cbfa2t3, Yaf2, Icam2, Foxd2, Coro2b,
Rnf157, Nod1, Snx31, Nostrin, Ebf1, Gsdmd, Eml1, Raver2, Reep2, Mrgprf, Hectd2, Gm14226, Gpsm3, Gabrb1, Lysmd2, Filip1, Pbx2, Mcc, Lrrc8c, S1pr4, Adamtsl5, Efr3b, Tbxa2r, Rinl, Twist1,
Foxl1, Itga4, Flrt2, Metrnl, Mn1, Palmd, Trpc6, Il6ra, Tmem182, Pik3cd, Tmc8, C1qtnf7, Cst12, Tal1, Tmem54, Ngb, Aatk, Myo1h, Prkca, Srms, Aff3, Zbtb7c, Nsf, Enho, Dagla,
Pcp4l1, Emp3, Amigo2, Rasl11a, St3gal1, Sncg, Klk8, F2rl3, Tmem71, St6galnac6, Cnmd, Ggt7, Gm38317, Gata5, Gja4, Foxd1, Arhgap23, Tspan17, Trim71, Slc17a9, Spry4, Iglon5, Clec9a, Mest, Optn,
Pard6g, Gimap4, Hlx, 1500009L16Rik, Tbkbp1, Zfp804a, Fzd2, Ephb1, Ackr2, Tmod3, Pgf, Plce1, Tmc7, Nrgn, Serpine2, Fam114a1, Gja5, Camkk1, Tgfb1i1, Cep112, Loxl3, Fam219a, Zmat4, Lsp1, Kank4,
Lrrc3b, Ccm2l, Olfml2b, Gm266, Arhgap45, Sh2b3, Agpat4, Wipf3, Rflna, Zbtb46, Zeb1, Myl7, St6galnac3, Hdac9, Cd38, Il2rg, Cldn5, P2ry1, Msrb3, Ggt5, Ip6k3, Rftn1, Prx, Hs3st6, Slc12a5,
Prickle2, Clec1a, Pcp4, Map1a, Cmtm8, Foxc2, Sox18, Tbx3, Epha6, Zfp423, Tyro3, Zdhhc14, Sncaip, Mxra7, Add2, Mmp17, Plekha2, Nkain2, Ube2ql1, Pla2r1, 9930012K11Rik, Trpc4, Dlk2, 1700025G04Rik, Tmem150c,
Gimap3, Efnb2, Dok1, Ptger4, Itga9, Epha3, Inka1, Efnb1, Cracr2b, Usp13, Rtp3, Cmtm7, Cd248, Hey1, P2rx2, Elmo1, 2810039B14Rik, Pdlim2, Mrgpre, H2-Q5, Nr2f1, Alox12, Stac, Ptn, Pxdn,
B3galt1, Gbx1, Nxn, Rnf150, Nfatc4, Nxph3, Sowahd, Pard3b, Arhgef17, Ano1, Msl3l2, Prune2, Lrrc49, Coro2a, Abi3, Kcnq5, Slc66a3, Prdm1, Arhgef26, Rtl1, Necab3, Maml2, Fyn, Ager, Myct1,
Zbtb8a, Mmp23, Kcng2, Tlr7, Art3, Lpcat1, Cdc14a, Rhbdl3, Gm8752, Kcnk6, Psen2, B3gnt9, Gimap5, Srrm3, Hoxc8, Hhex, Ltf, Mpp3, Sipa1l2, Atp1b2, Mrc1, Gimap1, Rdh1, Inf2, Carns1

Down-regulated or lower (250):
2310061I04Rik, Acadl, Acadvl, Acat1, Aco2, Acsl1, Adh1, Afg3l2, Aifm1, AIM1, Akap1, Aldh1l1, Ank3, Aph1c, Apoo, Aqp1, Arfgef1, Atad3a, Atp1a1, Atp1b1, Atp5f1a, Atp5f1b, Atp5f1c, Atp5mc3, Atp5pb,
Atp6v0a4, Atp6v1a, BC034090, Bpnt1, Bri3bp, Ca5b, Ccdc198, Ccni, Cdh1, Cdh16, Cdhr5, Cds1, Chchd10, Chchd3, Chdh, Cisd1, Clcn3, Clmn, Cluh, Cmtm4, Coa5, Coa7, Cobl, Cobll1, Coq9,
Cox5a, Cpped1, Crb3, Cs, Cyc1, Dbt, Dclk3, Ddo, Deptor, Dlat, Dlst, Dmtn, Dnaja3, Dtnbp1, Egfr, Elmo3, Elovl7, Emx2, Epb41l1, Erbb3, Esrp2, Etfa, Etfdh, Eva1a, Fam20c,
Fars2, Fastkd1, Fh1, Galm, Gfm1, Ghitm, Glis2, Gng12, Got2, Grb7, Grsf1, Gstt3, Gys1, Hadha, Hnf1b, Hook1, Hoxb8, Hpn, Hs6st1, Hsd17b10, Hspa9, Idh3a, Idh3b, Idh3g, Igsf5,
Immt, Irx3, Ivns1abp, Kcnj16, Kdf1, Kdm1b, Kif21a, Klhdc7a, Kng2, Lad1, Larp1b, Larp4, Ldha, Dld, Letm1, Llgl2, Lpcat3, Lratd2, Lrpprc, Lzts3, Map7, Marveld3, Mdh1, Mdh2, Met,
Mfap3l, Mia2, Mipep, Mmut, Mpzl2, Mrpl12, Mrpl2, Mrpl45, Mrps5, mt-Atp6, mt-Co1, mt-Co2, mt-Co3, mt-Nd1, mt-Nd2, mt-Nd4, mt-Nd4l, mt-Nd5, mt-Nd6, Mtch2, Mthfd1, Nadk2, Ndufa10, Ndufa12, Ndufa9,
Ndufab1, Ndufs1, Ndufs2, Ndufv1, Oaf, Oat, Opa1, Osbpl1a, Pafah2, Paics, Patj, Pcbd1, Pdha1, Pdhb, Pdhx, Pebp1, Pgam1, Pgk1, Phb1, Phyh, Pi4k2b, Pigq, Pip4k2c, Pkhd1, Pkp4,
Plau, Plekha7, Poldip2, Pou3f3, Ppif, Ppp5c, Prdx5, Prkaa2, Prkcd, Prom1, Prr15l, Ptdss2, Ptpn6, Ptprf, Rab20, Rab3ip, Rassf7, Rbm47, Retsat, Rnf128, Rnf149, Rsph3a, Rsph3b, Rtn4ip1, Samm50,
Scyl2, Sdha, Sdhd, Sestd1, Sh3yl1, Shmt1, Slc12a7, Slc16a12, Slc25a13, Slc25a3, Slc25a39, Slc25a5, Slc31a1, Slc35f2, Sod2, Spint1, Ssx2ip, Stard7, Strbp, Stx7, Stxbp2, Sucla2, Suclg1, Supv3l1, Tbrg4,
Timm23, Tmem102, Tmem106b, Tmem116, Tmem135, Tmem184a, Tmem45b, Tmem70, Tmprss2, Tom1l1, Tpi1, Traf4, Trap1, Trim2, Tspan33, Tuba4a, Tufm, Txn2, Umad1, Umod, Uqcrc1, Uqcrc2, Uqcrfs1, Vldlr, Wwc1

Study: GSE81741
